Organism: Homo sapiens
Source: Enrichr library LINCS L1000 Chem Pert
Set type: genes differentially expressed after treatment with a drug or compound
Resource: https://clue.io/

Up-regulated or higher (47):
RASGRF1 FRZB SOS2 ARF4 ATAD2 ABL1 DPT PIGB CA12 CLPX CAPN1 NOTCH1 AGO2 GNB5 NR0B2 NUP93 ARHGAP28 CLINT1 EHMT1 HNRNPA3 BAIAP2 LSM14A DSG2 B9D2 PTGER4
BRCA2 CIZ1 CXCL10 AMDHD2 GPR12 CASQ2 FUBP1 CLTA NAXD CYP2A7 CD163 NPRL3 DLGAP1 CBFA2T2 CLCN7 GMNN NR0B1 CHRDL1 APOC4 CFAP45 ASGR2 KCNK1

Down-regulated or lower (17):
CEP85, LPGAT1, NPHS2, WASF3, DTNA, CDKN2D, HAVCR1, GNA11, WASHC3, PLCB3, FZD7, ITGB2, ARMH3, SMNDC1, DECR2, ALDH6A1, GM2A

Gene set: CPC011 VCAP 6H-amlodipine base-10.0
